Canonical Non-Canonical Roles Variant GSE94013 2
Homo sapiens, Enrichr library RNAseq Automatic GEO Signatures Human

Study: GSE94013
Set type: genes differentially expressed between conditions of a GEO RNA-seq study

Up-regulated or higher (250):
ABCA1, ABCC11, ABHD8, ABLIM3, AC006538.4, ACHE, ACP3, ACSF2, ACSL6, ADAMTS1, ADGRB1, ADGRL1, ADORA2A, ADRB2, ALDH3B2, ALOX15, AMFR, ANGPTL4, ANKRD13D, ANKRD52, APOE, AQP3, ARHGAP29, ARHGEF3, ARID3A,
ATF5, ATOSB, ATP1A1, BANK1, BASP1, BBC3, BCAM, BCHE, BCL9L, BORCS5, BST2, BTG1, CASTOR1, CBLC, CBLN2, CCDC74A, CCDC74B, CCDC85A, CDC42SE1, CDKN1A, CDYL2, CELF3, CFC1, CFC1B, CHD5,
CIB2, CLDN4, CLDN7, CLSTN1, CLSTN3, CNOT12, COL5A2, COL6A1, COXFA4L2, CPT1C, CRABP2, CREB3L1, CROT, CTD-2021K4.1, CTD-2192J16.22, CTD-3214H19.4, CYP4F8, CYSLTR1, DBP, DHRS3, DOK6, DUSP1, DUSP10, DUSP16, DUSP8,
EDA2R, EFNA3, EGFL7, EIF5AL1, ELAPOR1, ELF3, ENPP5, EPDR1, ERBB2, ERGIC1, F3, F8A3, FAM234B, FAR2P2, FBXO44, FLNB, FN1, FOLH1, FOLH1B, FURIN, GABARAPL1, GADD45A, GADD45G, GDF15, GDNF,
GGT1, GIPC1, GRAMD1A, GRHL2, GTF2IP13, GTF2IP20, GULP1, HLA-B, HLA-C, HMGA1, HOPX, HSH2D, HSPB1, HSPG2, IER2, IER5L, IGFBP2, INSYN1, JSRP1, JUN, JUND, KANK3, KCNC4, KCP, KDM5B,
KIF5C, KLF4, KLF9, KLK11, KLK15, KLK2, KLK3, KRT19, LAMA5, LAMB2, LIMD2, LITAF, LPCAT1, LRATD1, LRFN3, LRP1, LRRC24, LTBP3, LUM, LXN, MAF, MAP7D1, MAPK4, MAPK8IP3, MCCC2,
MESP1, MGAT3, MINDY4, MKNK2, MMP17, MR1, MSMB, MTRNR2L10, MYBPC1, MYH14, NBEAL2, NBL1, NCMAP, NCOR2, NECTIN2, NECTIN4, NHSL3, NOTCH3, NR4A1, NXPH4, OLFM2, ORAI3, PCSK1N, PEDS1-UBE2V1, PGAP6,
PGC, PHKG1, PHLDA3, PIANP, PIEZO1, PISD, PLEC, PLEKHB1, PLEKHG4, PLPP1, PLXNA3, PLXNB2, POTEI, PPP1R14BP3, PPP2R5B, PRICKLE4, PRKCD, PRSS8, RAB25, RCAN3, RFTN1, RGPD5, RHOB, RNASEK-C17orf49, RORC,
RP11-1035H13.3, RP11-206L10.2, RP11-599B13.6, RPL9, RPS9, RUNDC3A, S100P, SCRT1, SDC1, SEMA3F, SEMA6B, SERHL2, SHANK3, SHC2, SHROOM1, SHROOM2, SLC12A7, SLC16A3, SLC25A29, SLC40A1, SLC44A4, SMOC1, SNX22, SPOCD1, STARD10,
STARD3NL, TBC1D3K, TCIM, THBS1, TMC6, TMEFF2, TMEM132A, TMEM200B, TMPRSS2, TNFSF15, TP53INP1, TRAPPC14, TRERF1, TRGC1, TRIM46, TSPAN1, TTLL6, UBE2SP2, USP54, VIM, WNT2, ZBTB47, ZBTB7B, ZNF385A, ZNF503

Down-regulated or lower (250):
MIS18A, POGLUT3, ACAT2, PSMC1P5, MRPL35, BZW1, CLIC4, LMNB1, RP11-903H12.5, PLK4, STMN1, GOLGA7, PRC1, STXBP3, MCM4, NBPF1, XPO7, GCSHP5, SLAIN2, CEBPG, SELENOP, RAD21, ERBIN, TPX2, AC012314.6,
LYAR, MT-ND4L, CKS1B, TMED2, SHMT2, GLUD1, NEMP1, NUSAP1, ATAD2, CCNB1, UQCRB, ZWILCH, TMEM97, MT-CO2, BLM, AC012314.4, AC012314.5, CENPH, MDH1, ZWINT, RRM1, ALDH1L2, DPYSL2, CEP55, PTTG1,
HMGN2, AC008694.2, AC012314.1, SGMS2, SMC2, AC240274.1, TMSB10, SLC25A5, GLUL, CDH2, CYCS, RPL41P2, CCNA2, APOH, TWSG1, TMEM18, FAM111B, RPS28P7, HTATSF1, RNF141, CEMP1, AC013461.1, ARL5B, ESF1, RP11-423H2.1,
BORCS7, KIF2C, MT-ND2, NCAPG2, AP3S1, MESD, CNTRL, CDK2, MCM10, KIF11, TMEM237, LASP1, CARNMT1, NUP160, RPS16, AC107983.4, MOB3B, MRPL32, AC012314.3, AIF1L, DLGAP5, GGCT, MARVELD1, GABRE, LLNLF-173C4.2,
NCOA2, KIF21A, BROX, C12orf75, MCM8, RP11-673C5.1, PBK, FOXM1, NUF2, VPS36, KIF18A, NELL2, CD302, RPS3AP6, TAPT1, HMGB3, UNG, AC000041.8, AC010970.2, KCTD15, GALNT7, GTF3C6, MDC1, UBE2Q2, MT-ND3,
OIP5, MDFIC, HMGB2, GABRQ, RP11-572P18.1, BUB1B, SLF1, SPAG5, SLC17A7, ECT2, RP11-466H18.1, CKAP2L, NIP7, NEK2, KANK2, SNRPE, FAF1, HMGB1, KIF4A, ARL6IP1, HMGN5, VAMP7, CLSPN, TUBA1B, TMX4,
MT-ATP8, CKAP2, TCAF1, SET, TRMT11, SLC1A4, SFN, NCAPH, CTC-451P13.1, APOC1, SLC1A3, RACGAP1, XXBAC-BPG32J3.22, C18orf54, LIN9, DHFR, SLC38A1, NUDT15, MTRNR2L8, GOLIM4, PNMA2, CHEK1, ARHGAP11A, PHGDH, RBBP8,
ANLN, UFC1, PTMA, CCDC77, SDHD, SMC3, PTPRK, CNIH1, C4orf46, GUF1, NES, CTNNAL1, CKS2, TOMM22, DNAJC10, SLC7A2, SKIL, CCNB2, RFC3, MAD2L1, DSG2, HMGN2P24, PPM1E, H3P6, TACC3,
ATMIN, SPCS2, TYMS, FIGNL1, DEPDC1, RAB1A, BRCA1, CSTF2, NUCKS1, TIMELESS, DPY19L1, MTRNR2L12, PCNA, WDHD1, AC012314.2, PBLD, MCM6, SLC43A3, HNRNPA1L3, TXNRD1, TVP23B, SLC7A11, FBXL17, TMEM209, RRP15,
EPRS1, METAP2, DNM1L, FANCC, BUB1, KTN1, NUP107, TTF2, PRIM2, KCTD3, PRKAA1, CENPE, SGCB, RP11-1275J23.3, RECQL, POLE3, NCAPG, ANP32E, CEP57, DSCC1, CHAF1A, RPL12P16, E2F8, MBNL1, FANCI
